Organism: Homo sapiens
Source: Enrichr library LINCS L1000 Chem Pert
Set type: genes differentially expressed after treatment with a drug or compound
Resource: https://clue.io/

Up-regulated or higher (59):
- TATDN2 (TatD DNase domain containing 2)
- RETREG2 (reticulophagy regulator family member 2)
- COMMD4 (COMM domain containing 4)
- CARHSP1 (calcium regulated heat stable protein 1)
- TRIM13 (tripartite motif containing 13)
- CCDC33 (coiled-coil domain containing 33)
- RPP38 (ribonuclease P/MRP subunit p38)
- APOC1 (apolipoprotein C1)
- DEXI (Dexi homolog)
- NOTCH1 (notch receptor 1)
- CHRNG (cholinergic receptor nicotinic gamma subunit)
- CD33 (CD33 molecule)
- ALDH4A1 (aldehyde dehydrogenase 4 family member A1)
- ITFG2 (integrin alpha FG-GAP repeat containing 2)
- INTS3 (integrator complex subunit 3)
- CIB2 (calcium and integrin binding family member 2)
- ARID1A (AT-rich interaction domain 1A)
- HDGFL3 (HDGF like 3)
- APOA1 (apolipoprotein A1)
- CAV1 (caveolin 1)
- CASP10 (caspase 10)
- IL27RA (interleukin 27 receptor subunit alpha)
- BLNK (B cell linker)
- HEMK1 (HemK methyltransferase 1, mitochondrial release factors N(5)-glutamine)
- BHLHE40 (basic helix-loop-helix family member e40)
- ALOX5AP (arachidonate 5-lipoxygenase activating protein)
- CD80 (CD80 molecule)
- ASMT (acetylserotonin O-methyltransferase)
- ASCL1 (achaete-scute family bHLH transcription factor 1)
- BLK (BLK proto-oncogene, Src family tyrosine kinase)
- HMBS (hydroxymethylbilane synthase)
- GLUD2 (glutamate dehydrogenase 2)
- TOP2A (DNA topoisomerase II alpha)
- CREM (cAMP responsive element modulator)
- BMP7 (bone morphogenetic protein 7)
- APEH (acylaminoacyl-peptide hydrolase)
- FBXO11 (F-box protein 11)
- NOS3 (nitric oxide synthase 3)
- BIN3 (bridging integrator 3)
- ATG13 (autophagy related 13)
- ABHD5 (abhydrolase domain containing 5, lysophosphatidic acid acyltransferase)
- AGPAT2 (1-acylglycerol-3-phosphate O-acyltransferase 2)
- GPATCH8 (G-patch domain containing 8)
- GLP2R (glucagon like peptide 2 receptor)
- HOMER2 (homer scaffold protein 2)
- CLDN18 (claudin 18)
- CDK12 (cyclin dependent kinase 12)
- DBR1 (debranching RNA lariats 1)
- CRBN (cereblon)
- CCKAR (cholecystokinin A receptor)
- NNT (nicotinamide nucleotide transhydrogenase)
- BCL7B (BAF chromatin remodeling complex subunit BCL7B)
- GGCX (gamma-glutamyl carboxylase)
- BLOC1S1 (biogenesis of lysosomal organelles complex 1 subunit 1)
- ATXN7L1 (ataxin 7 like 1)
- AKT3 (AKT serine/threonine kinase 3)
- ATP6AP2 (ATPase H+ transporting accessory protein 2)
- FUBP1 (far upstream element binding protein 1)
- CCHCR1 (coiled-coil alpha-helical rod protein 1)

Down-regulated or lower (44):
ADAMTS7 HHLA1 KHDRBS1 MAN2B1 ZNF83 PLSCR2 MPP3 CDK17 MYO1F EID1 ANKRD36BP2 BBLN ABCE1 ZNF862 KIF17 UCP3 CALU DRAP1 NIPSNAP2 CHRNA4 CPA2 EIF4EBP1 PLSCR1 AMPH ZNF821
TSPAN4 FERMT2 PIGB HUS1 CYLC1 ANAPC5 ABCC8 B4GALT5 IER3IP1 BCLAF1 YRDC FAT1 IDH3G DR1 FAM131B NRG1 XBP1 COX7C OGT

Gene list: CPC011 A549 24H-terbinafine hcl-10.0
